Set: K562 2-METHOXYESTRADIOL 100NM 24H
Species: Homo sapiens
Database: Enrichr library Sciplex Drug Perturbation Signatures 2025
Set type: genes differentially expressed after treatment with a drug or compound
Resource: https://jaspar.elixir.no/

Up-regulated or higher (500):
AAK1, AATF, ABHD18, ABHD3, ABI2, ACADVL, ACBD3, ACO2, ACTG1, ACTR3C, ADGRB3, AFF1, AFTPH, AHCYL1, AHCYL2, AHI1, AMBRA1, ANK1, ANK3, ANKIB1, ANKRD12, ANKRD13C, ANKRD17, ANO10, AP3B1,
APOC1, APTX, AQR, ARHGAP6, ARHGEF12, ARID1A, ARID1B, ARID4B, ASPH, ATF6, ATG2A, ATP11A, ATP7A, ATRX, ATXN2L, AURKB, AVL9, BAZ2A, BAZ2B, BCLAF1, BFAR, BIRC6, BRD10, BRD4, BRI3BP,
BRIP1, BSG, BTBD1, BTBD7, BUD23, C2CD2, CALR, CALU, CANX, CAPZA2, CAPZB, CASTOR2, CATSPERB, CBL, CCAR1, CCNY, CD3D, CD53, CDC42BPB, CDC73, CDK13, CDKL1, CELF2, CEP350, CFAP251,
CFAP70, CFH, CFLAR, CHMP4B, CLIC1, CLINT1, CLNS1A, CMBL, CMC2, CMPK1, CNNM2, CNOT1, CNOT4, CNOT6L, CNTRL, COPA, COPB2, CORO2A, CPEB3, CREB3L2, CSNK1A1, CTDSPL2, CTNNA1, CUL1, CUX1,
CWC27, CYRIB, DDX52, DDX6, DEK, DENND4A, DGKH, DHCR7, DHRS3, DHX36, DIAPH3, DLG5, DMWD, DNAAF9, DNAJC1, DNAJC8, DOCK11, DOT1L, DYM, DYNC2I1, DYRK1A, EEF2, EEF2K, EGFL7, EIF3B,
EIF3H, EIF3I, ELF2, ELP2, ELP4, ENO1, EPC1, ERBIN, ERC1, ESYT2, EZH2, FAM13A, FAM222B, FBXL13, FBXO11, FBXW7, FGD6, FNBP1, FNBP4, FNDC3A, FOXJ3, FOXK1, FOXP1, FTH1, FYCO1,
GALNT5, GAPDH, GATAD2B, GFPT1, GGT7, GIGYF2, GIT2, GNB1, GNGT1, GOLGA2, GOLGA4, GOLPH3, GORASP2, GPBP1, GPBP1L1, GRIN2D, GSE1, GSTK1, H4C8, HDAC8, HECTD4, HINFP, HS2ST1, HS3ST3A1, HUWE1,
IBTK, IDE, ILRUN, IMMP1L, IMMP2L, IMMT, INTS11, INTS6, ITFG1, ITGA5, ITPRID2, JARID2, KANSL1, KAT6B, KCNQ5, KDM2A, KDM4B, KDM4C, KDM5B, KDM6A, KDM7A, KIAA1958, KIF18A, KIF2A, KIF4A,
KLC4, KLF6, KPNA2, KPNA6, KRCC1, KRT18, KYAT1, LAPTM5, LBR, LCORL, LDHA, LIMS1, LIN54, LMNA, LMTK2, LOC112694756, LPIN2, LSR, LYZ, MACO1, MAML2, MAP3K5, MAPK6, MARCHF6, MARCHF7,
MBNL2, MBOAT2, MCU, MEF2C, MFGE8, MFSD12, MGA, MICU1, MIGA2, MINDY3, MKLN1, MLLT10, MMUT, MOSMO, MPHOSPH9, MPZL1, MRPL30, MRTFA, MSI2, MTF2, MYO18B, MYO1D, MYO9B, MZT2A, N4BP1,
NALF1, NCAM2, NDC80, NDRG1, NDUFAF6, NDUFS1, NEDD4, NES, NFATC2IP, NFXL1, NIPAL3, NME7, NPAT, NPRL3, NR6A1, NRIP1, NUCB1, NUCB2, NUDC, NUFIP2, NUP153, OGFOD1, OLA1, OSBP, P2RX1,
P4HA1, P4HB, PA2G4, PAFAH1B1, PCMT1, PDCD6IP, PDIA3, PEX14, PFKP, PGRMC2, PHF12, PHF20, PHF21A, PHTF2, PIK3C2A, PIK3C3, PKM, PLIN3, PLK4, PMEPA1, POLG2, POM121C, POU2F1, PPARD, PPP1R12B,
PPP4R1, PRDM2, PRKAR2A, PRKCB, PROC, PRP4K, PRR12, PRRC2C, PSMA1, PSMA5, PSMC4, PSMD1, PSMD14, PSMD2, PSMD5, PSMD6, PTPN7, PXDN, RAB11FIP3, RAB12, RAB1A, RAB31, RAB6A, RABEP1, RANBP9,
RAPGEF2, RASSF3, RBM25, RBM39, RC3H2, RDX, RERE, RFX7, RHAG, RHOBTB3, RHOG, RICTOR, RINT1, RIOK3, RLF, RNASE3, RNF114, RNF24, RPF2, RPL27, RPS12, RPS6KA3, RPS6KB1, RPS6KC1, RSBN1,
RSF1, RSRP1, RTCA, RTN3, RTN4, SACS, SAP130, SATB2, SBF2, SCAF11, SDHB, SDHC, SEC24A, SEC24C, SEC24D, SEC31A, SEC61A1, SENP6, SEPTIN6, SERPINA2, SERTAD2, SFTPA2, SIK3, SIN3A, SIPA1L3,
SKIC3, SLC25A12, SLC25A15, SLC25A37, SLC2A3, SLC31A1, SLC35E3, SLC38A6, SLC44A5, SLC4A2, SLC6A8, SLTM, SMARCB1, SMG5, SMURF2, SNRNP200, SNX13, SNX14, SNX25, SNX6, SORCS1, SOS1, SPATA2L, SPATS2, SPC25,
SPG21, SPTBN1, SQLE, SQSTM1, SREBF2, SRGAP2C, SRPK1, SSBP2, SSBP3, SSH2, SSR2, ST3GAL2, ST8SIA6, STEAP1B, STRBP, STT3B, STX3, STX5, STX6, STXBP5, SUPT16H, SUPT5H, SYPL1, TAB2, TACC1,
TAF1, TANK, TARS1, TATDN3, TBCA, TBCE, TBK1, TCERG1, TCF12, TCF7L2, TEAD1, TESK2, TGFB1, THOC2, THRAP3, TIAM2, TMED9, TMEM131, TMEM164, TMEM245, TMEM41B, TMOD3, TMPO, TNIK, TNPO1,
TNPO3, TNRC18, TNRC6B, TPX2, TRA2B, TRAK1, TRAK2, TRAPPC10, TRIP12, TRPS1, TTBK2, TTC27, TTC28, TTC3, TXNL1, TXNRD1, TYW1B, UBC, UBE2L3, UBE2O, UBE2R2, UBN2, USO1, USP8, VAPA,
VIM, VPS53, WAPL, WASF2, WASHC4, WDFY1, WDR33, WDR59, XIAP, XPOT, YME1L1, YTHDF2, ZBTB7A, ZC3H7A, ZDHHC14, ZFAND3, ZFC3H1, ZFP36L1, ZFP36L2, ZFR, ZMYM2, ZNF207, ZNF654, ZNF706, ZNHIT1

Down-regulated or lower (498):
ABCF1, ABCF2, ACBD6, ACSL3, ACYP2, ADAT2, ADGRV1, AFDN, AFG1L, AGAP1, AGAP3, AGO1, AGPS, AHCTF1, AHNAK, AKIRIN1, AKIRIN2, AKR1C1, ANKRD11, AOPEP, ARFGEF1, ARL15, ARTN, ASCC3, ASPM,
ASXL1, ATAD2, ATAD3A, ATAD5, ATF7IP2, ATL2, ATP13A3, ATP6V0A2, BAZ1A, BAZ1B, BCAP29, BCAP31, BCAS3, BCCIP, BCL2L1, BCL2L12, BCL7A, BDP1, BICD2, BLM, BLTP3A, BLTP3B, BMP2K, BMPR2, BPTF,
BRCA2, CAB39, CAPN2, CASP8AP2, CBFA2T2, CBX5, CCDC88A, CD59, CD63, CDC42SE2, CDR2, CDYL, CENPF, CEP170, CEP192, CEP85, CEPT1, CERS6, CFAP299, CHAF1B, CHCHD2, CHD4, CHD8, CHKA, CKAP5,
CLASP1, CLIP2, CLPB, CNDP2, CNKSR3, COA7, COLGALT2, COMMD10, COMT, COP1, COPS3, COX5B, COX8A, CPED1, CR1L, CRK, CSE1L, CSNK1D, CSNK2A2, CTPS1, CTSL, DAAM1, DAND5, DCAF10, DCHS2,
DCUN1D5, DDI2, DDX10, DDX50, DENND4C, DHX29, DIAPH1, DLGAP3, DMXL1, DNAH14, DNAJC2, DNAJC5, DOCK8, DROSHA, DSTYK, DTNBP1, E2F3, ECE1, ECPAS, EEF1D, EEIG2, EFTUD2, EGLN1, EGLN3, EIF2B3,
EIF3E, EIF4G1, EIF4G2, ELOC, ELOVL5, EMP2, EMP3, ENOSF1, ENPP3, ERI2, ESRRB, ETF1, EXOC4, EZR, FAF1, FAM168B, FAM178B, FANCL, FARP2, FASTKD1, FAT1, FBXO42, FBXO5, FGF13, FHIT,
FKBP5, FLNA, FOXN2, FRS2, G3BP1, GABRE, GALNT1, GALNT15, GART, GATA2, GBE1, GDA, GEMIN5, GGPS1, GLG1, GLS2, GNAQ, GNL2, GOLGB1, GPATCH4, GPHN, GRB2, GRK3, GSPT1, GSTP1,
GTPBP10, H2AZ2, HBZ, HECTD1, HEPH, HERC2, HIP1, HMGB1, HMGCR, HMGCS1, HNRNPA2B1, HNRNPC, HNRNPD, HNRNPR, HNRNPU, HSP90AA1, HSPA9, HYCC1, IDH3B, IFNAR1, IL23R, INSIG1, ITGB5, ITPR1, ITPR2,
ITPRIP, JAK2, JPT1, KATNIP, KCTD20, KDM5A, KIDINS220, KLHDC10, KMT2C, KNL1, KPNA3, LAPTM4B, LDLR, LONP1, LRBA, LRPPRC, LRRC8B, LTBP1, LTN1, LUZP1, LYN, LYRM7, MAN1A1, MAP1B, MAP2K5,
MAP3K7, MAP4, MAP4K5, MAPK8, MARCHF3, MARK3, MAU2, MBD4, MDN1, MED13, MELK, MFHAS1, MICAL2, MICAL3, MITF, MKI67, MLXIP, MMADHC, MMS22L, MOB1B, MOB3B, MON2, MRPL13, MRPS18B, MRPS21,
MTCL1, MTCL2, MTHFD1L, MTM1, MTOR, MUSK, MYB, MYL12A, MYLIP, MYO1E, MYSM1, NAPG, NARS2, NBAS, NCALD, NCOA1, NCOA2, NDC1, NDUFA10, NDUFB9, NDUFS4, NEK1, NELFE, NFAT5, NFIA,
NFYC, NISCH, NMT1, NOC2L, NOL9, NPM1, NR2C1, NR3C1, NSD2, NUMB, NUP35, NUP42, NUP93, OSBPL6, OSBPL9, PAICS, PCCA, PCDH9, PCNX4, PDE4A, PDSS1, PDSS2, PEAK1, PFKFB3, PIGU,
PITPNA, PITRM1, PITX1, PLA2G12A, POLA2, POLE, POLR3E, PPARGC1B, PPIG, PPM1E, PPM1G, PPME1, PPP1CB, PPP1R12A, PPP1R2, PPP3CA, PPP6R3, PRELID2, PRKCA, PRKDC, PRMT3, PRPSAP2, PSMB1, PSMB7, PTER,
PTP4A2, R3HDM2, RAB11FIP1, RAB33B, RABGAP1, RABGAP1L, RAD21, RBM15, RBM33, RC3H1, RCOR1, RELN, REST, REV3L, RFWD3, RHBDD2, RHD, RIPOR3, RMND5B, RNF130, RNF157, RNFT2, RNPEP, ROCK2, RPL23,
RPL23A, RPL29, RPL34, RPL35, RPL5, RPLP1, RPS14, RPS15, RPS16, RPS3, RPS5, RPS9, RPSA, RRP1B, RTTN, RUNX1, RYBP, SAMSN1, SAR1B, SBNO2, SCAI, SCARB1, SEC23A, SEMA4B, SEPTIN7,
SERBP1, SERGEF, SET, SETD5, SF3A3, SFPQ, SFSWAP, SFT2D1, SFXN5, SIPA1L1, SLC25A1, SLC25A17, SLC25A21, SLC25A33, SLC25A42, SLC27A2, SLC2A1, SLC35B4, SLC35D4, SLC38A1, SLC39A11, SLC5A3, SLC6A6, SLK, SMC1A,
SMC4, SMYD3, SNRNP70, SNX9, SOD2, SP3, SPATA17, SPRED2, SRPK2, SRRM1, SRSF4, SSR1, ST3GAL3, STAMBP, STAT5A, STAT5B, STK24, STRN3, SUPT6H, SYNCRIP, SYNJ2, TAMM41, TAOK3, TBC1D14, TBC1D22A,
TBC1D32, TBC1D5, TBCD, TFCP2, TFRC, TGOLN2, THADA, TIMM23, TIMP1, TLK2, TM2D1, TMED10, TNFRSF8, TNPO2, TOP2B, TOPBP1, TPR, TRAF3, TRAP1, TRAPPC12, TSLIG1, TXNIP, TYW1, UBA2, UBAC1,
UBAP2L, UBE2E1, UBE2G2, UBE2H, UBE3D, UBE4A, UBR5, UNC13D, URI1, USP25, USP32, USP37, USP6NL, UTP6, UVRAG, VDAC2, VMP1, VPS13A, VPS13C, VRK1, VTA1, WDPCP, WIPF2, WRN, WWOX,
WWP2, XRN1, YARS1, YES1, YIF1B, YWHAB, YWHAG, YWHAZ, ZBTB11, ZC3H7B, ZDHHC3, ZDHHC5, ZEB2, ZNF254, ZNF280B, ZNF367, ZNF518A, ZNF562, ZNF609, ZNF611, ZNF644, ZNRF3, ZZEF1
